# CPC012 SKB 24H-BRD-K32896438-10.0

Organism: Homo sapiens
Source: Enrichr library LINCS L1000 Chem Pert
Set type: genes differentially expressed after treatment with a drug or compound
Resource: https://clue.io/

Up-regulated or higher (101):
- CYP1A2 (cytochrome P450 family 1 subfamily A member 2)
- ARID4B (AT-rich interaction domain 4B)
- ANAPC5 (anaphase promoting complex subunit 5)
- AP2B1 (adaptor related protein complex 2 subunit beta 1)
- PYY (peptide YY)
- ZNF816 (zinc finger protein 816)
- CDC5L (cell division cycle 5 like)
- CHI3L1 (chitinase 3 like 1)
- CD58 (CD58 molecule)
- ASF1B (anti-silencing function 1B histone chaperone)
- ETF1 (eukaryotic translation termination factor 1)
- BRAP (BRCA1 associated protein)
- CPSF7 (cleavage and polyadenylation specific factor 7)
- ATXN2L (ataxin 2 like)
- CD247 (CD247 molecule)
- APEH (acylaminoacyl-peptide hydrolase)
- UBE3B (ubiquitin protein ligase E3B)
- HSPH1 (heat shock protein family H (Hsp110) member 1)
- SLC39A4 (solute carrier family 39 member 4)
- EPRS1 (glutamyl-prolyl-tRNA synthetase 1)
- ARMC6 (armadillo repeat containing 6)
- CCNI (cyclin I)
- KCND3 (potassium voltage-gated channel subfamily D member 3)
- CDC14A (cell division cycle 14A)
- ARIH1 (ariadne RBR E3 ubiquitin protein ligase 1)
- FGFR2 (fibroblast growth factor receptor 2)
- ATF7IP (activating transcription factor 7 interacting protein)
- QPCTL (glutaminyl-peptide cyclotransferase like)
- VPS35L (VPS35 endosomal protein sorting factor like)
- KDSR (3-ketodihydrosphingosine reductase)
- B4GALNT1 (beta-1,4-N-acetyl-galactosaminyltransferase 1)
- ASGR2 (asialoglycoprotein receptor 2)
- GP9 (glycoprotein IX platelet)
- C6orf62 (chromosome 6 open reading frame 62)
- IGHM (immunoglobulin heavy constant mu)
- HLF (HLF transcription factor, PAR bZIP family member)
- HCG4B (HLA complex group 4B)
- STAC (SH3 and cysteine rich domain)
- DGCR6L (DiGeorge syndrome critical region gene 6 like)
- CEP76 (centrosomal protein 76)
- CLEC10A (C-type lectin domain containing 10A)
- APOOL (apolipoprotein O like)
- TIMP3 (TIMP metallopeptidase inhibitor 3)
- CDK10 (cyclin dependent kinase 10)
- ZNF814 (zinc finger protein 814)
- GGT1 (gamma-glutamyltransferase 1)
- STK10 (serine/threonine kinase 10)
- TMEM50A (transmembrane protein 50A)
- CANT1 (calcium activated nucleotidase 1)
- DYRK2 (dual specificity tyrosine phosphorylation regulated kinase 2)
- AGA (aspartylglucosaminidase)
- UBE2C (ubiquitin conjugating enzyme E2 C)
- AIRIM (AFG2 interacting ribosome maturation factor)
- PTK2B (protein tyrosine kinase 2 beta)
- ABHD2 (abhydrolase domain containing 2, acylglycerol lipase)
- NR0B2 (nuclear receptor subfamily 0 group B member 2)
- HESX1 (HESX homeobox 1)
- ELP1 (elongator acetyltransferase complex subunit 1)
- CNOT1 (CCR4-NOT transcription complex subunit 1)
- HERC6 (HECT and RLD domain containing E3 ubiquitin protein ligase family member 6)
- ACOX1 (acyl-CoA oxidase 1)
- ATF5 (activating transcription factor 5)
- GTPBP8 (GTP binding protein 8)
- XBP1 (X-box binding protein 1)
- GALNT3 (polypeptide N-acetylgalactosaminyltransferase 3)
- EXOSC5 (exosome component 5)
- BCL2L13 (BCL2 like 13)
- AHNAK (AHNAK nucleoprotein)
- GOLGA3 (golgin A3)
- ALMS1 (ALMS1 centrosome and basal body associated protein)
- TAF1A (TATA-box binding protein associated factor, RNA polymerase I subunit A)
- HEXB (hexosaminidase subunit beta)
- ARHGEF3 (Rho guanine nucleotide exchange factor 3)
- AVIL (advillin)
- FMO3 (flavin containing dimethylaniline monoxygenase 3)
- BCLAF1 (BCL2 associated transcription factor 1)
- CLDND1 (claudin domain containing 1)
- BLNK (B cell linker)
- ECEL1 (endothelin converting enzyme like 1)
- ZNF813 (zinc finger protein 813)
- DNASE1L2 (deoxyribonuclease 1 like 2)
- DPT (dermatopontin)
- GGTLC1 (gamma-glutamyltransferase light chain 1)
- HRAS (HRas proto-oncogene, GTPase)
- BSPRY (B-box and SPRY domain containing)
- GART (phosphoribosylglycinamide formyltransferase, phosphoribosylglycinamide synthetase, phosphoribosylaminoimidazole synthetase)
- APOC4 (apolipoprotein C4)
- ASB6 (ankyrin repeat and SOCS box containing 6)
- BMAL1 (basic helix-loop-helix ARNT like 1)
- CDK13 (cyclin dependent kinase 13)
- FOXD3 (forkhead box D3)
- OGT (O-linked N-acetylglucosamine (GlcNAc) transferase)
- CFAP410 (cilia and flagella associated protein 410)
- ERAP1 (endoplasmic reticulum aminopeptidase 1)
- FAM149B1 (family with sequence similarity 149 member B1)
- DUSP7 (dual specificity phosphatase 7)
- NR0B1 (nuclear receptor subfamily 0 group B member 1)
- MELK (maternal embryonic leucine zipper kinase)
- SPATA6 (spermatogenesis associated 6)
- TMEM267 (transmembrane protein 267)
- BLOC1S1 (biogenesis of lysosomal organelles complex 1 subunit 1)

Down-regulated or lower (41):
- COPS8 (COP9 signalosome subunit 8)
- ASS1 (argininosuccinate synthase 1)
- MARS1 (methionyl-tRNA synthetase 1)
- ATF4 (activating transcription factor 4)
- NPHS1 (NPHS1 adhesion molecule, nephrin)
- ARHGAP33 (Rho GTPase activating protein 33)
- TESK1 (testis associated actin remodelling kinase 1)
- COX7B (cytochrome c oxidase subunit 7B)
- FNDC4 (fibronectin type III domain containing 4)
- HUNK (hormonally up-regulated Neu-associated kinase)
- CLEC7A (C-type lectin domain containing 7A)
- FTSJ1 (FtsJ RNA 2'-O-methyltransferase 1)
- IGHM (immunoglobulin heavy constant mu)
- COPZ2 (coat protein complex I subunit zeta 2)
- NRG1 (neuregulin 1)
- XK (X-linked Kx blood group antigen, Kell and VPS13A binding protein)
- IMPDH1 (inosine monophosphate dehydrogenase 1)
- TCF12 (transcription factor 12)
- SASH3 (SAM and SH3 domain containing 3)
- DTNA (dystrobrevin alpha)
- PLEKHH3 (pleckstrin homology, MyTH4 and FERM domain containing H3)
- HAVCR1 (hepatitis A virus cellular receptor 1)
- DSN1 (DSN1 component of MIS12 kinetochore complex)
- NPHS2 (NPHS2 stomatin family member, podocin)
- BRD3OS (BRD3 opposite strand)
- ATP2B1 (ATPase plasma membrane Ca2+ transporting 1)
- GMFB (glia maturation factor beta)
- COX7A2 (cytochrome c oxidase subunit 7A2)
- CCZ1 (CCZ1 vacuolar protein trafficking and biogenesis associated)
- COPS7B (COP9 signalosome subunit 7B)
- TM4SF1 (transmembrane 4 L six family member 1)
- DDX27 (DEAD-box helicase 27)
- PPP1R14B (protein phosphatase 1 regulatory inhibitor subunit 14B)
- ABI2 (abl interactor 2)
- HUS1 (HUS1 checkpoint clamp component)
- BCLAF1 (BCL2 associated transcription factor 1)
- HBB (hemoglobin subunit beta)
- TNFRSF11B (TNF receptor superfamily member 11b)
- KLHL20 (kelch like family member 20)
- PLPBP (pyridoxal phosphate binding protein)
- RETREG2 (reticulophagy regulator family member 2)
